Set: Genes Down-Regulated In Genes Changed In Vehicle Treated Vs Untreated Friedreich Ataxia Patient Blood Cells GSE30933
Species: Homo sapiens
Database: Enrichr library HDSigDB Human 2021
Study: GSE30933
Set type: gene signatures collected for Huntington's disease research
Resource: https://www.hdinhd.org/

Genes (177):
ABCB10, ABCE1, ACTN1, ACVR1, ADO, AGO2, AHCTF1, ANAPC16, AQP11, ARHGAP12, ARHGAP25, ASF1A, ASXL2, ATP6V1G1, BIRC6, BMI1, BNIP3, BTG1, CAPN7, CASD1, CCNG1, CCSER2, CD44, CD47, CD55,
CDC42SE2, CDKN2AIP, CEP135, CEP350, CGGBP1, CNIH1, COCH, COMMD3-BMI1, CPNE1, DCUN1D1, DDX3X, DEK, DENR, DYRK1A, DYRK2, EEF1E1, EIF2AK3, EIF4A2, ELF1, ENOPH1, EPC1, ETS1, FAM13B, FOXJ3, FOXP1,
GALK2, GATAD2B, GMCL1, GMCL2, GNA13, GPHRA, GPHRB, IFRD1, IL4R, IL6ST, INTS6, JMJD1C, KAT6B, KLF12, KLF9, LCLAT1, LEF1, LEPROTL1, LMBRD1, LONRF3, LSM5, MAP4, MAPK6, MARCHF7, MARK2,
MAT2B, MCUB, METTL18, MFF, MRPL13, MRPL32, MRPL42, MSH6, NAA16, NAP1L1, NBR1, NCBP2, NCBP2L, NCK2, NDFIP1, NEK1, NIN, NOL7, NOP58, NT5E, NUFIP2, OTUD4, OXR1, PAIP2, PAK2,
PAPOLA, PCBD2, PCF11, PCM1, PCNP, PDCD10, PHIP, PIGC, PIP4P2, PLEKHA1, PLEKHF2, POLR2B, PPHLN1, PPIG, PPP1CC, PPP4R3B, R3HDM1, RAD21, RANBP6, RASSF5, RBM48, RECQL, RICTOR, RPGR, RPS6KB1,
RRP15, RSBN1L, RSL24D1, RYK, S1PR1, SCOC, SEC62, SEPHS1, SERP1, SLC25A40, SLC25A46, SLC35A3, SLTM, SMG1, SNRK, SP4, SPIN1, STAG2, STRAP, SYNJ2, TAF5L, TAOK1, TAPT1, TFRC, TMEM154,
TNFRSF10A, TNFRSF10B, TNFRSF10C, TNFRSF10D, TOMM20, TRA2A, TSEN15, TSPYL5, TTC27, UBE2D3, UBE2H, UGCG, USP1, USP33, USP48, VAMP7, VBP1, WDR82, WDSUB1, YWHAQ, ZCCHC7, ZNF274, ZNF644, ZNF800, ZXDA,
ZXDB, ZYG11B
